CPC004 VCAP 6H-geldanamycin-10.0
Homo sapiens, Enrichr library LINCS L1000 Chem Pert

Set type: genes differentially expressed after treatment with a drug or compound
Resource: https://clue.io/

Up-regulated or higher (80):
CASKIN2, GRID2, PHGDH, ANKRD12, DPF2, POLG2, ATG4B, RITA1, ASRGL1, DTL, CFH, ERLIN1, ZNF586, FOXF1, RPA2, ADAM10, BAHD1, RRP8, CDHR1, CDV3, CENPC, EP300, GAPDH, PPARG, CEP72,
AMZ2, PTK2B, DNTTIP2, RFX1, ACTB, TFDP1, OLFML2B, CLN3, ABCA5, HSPH1, CALM1, CHRNA9, STIMATE, HSD17B11, ADGRB1, PKP3, C2CD5, EHD3, BSPRY, ARID5A, EIF4B, AAK1, MPC2, JUN, CENPN,
AKAP13, RBM15B, UBE3B, SOX11, CRISP3, BTN3A3, MNAT1, MELK, CD81, STXBP2, HSP90B1, CCR3, CCL18, CNTN1, CXXC1, NREP, CD80, CEP104, RPL18, RGS5, STX1A, LOXL1, CRY2, EML3, HCG4B,
COL8A2, DICER1, KLF3-AS1, AGBL2, H3C11

Down-regulated or lower (26):
ACTL7A, AGPAT1, ANO10, ASPH, BCLAF1, BRD3OS, CLTB, CPNE3, CTSE, DLEC1, DPYD, ENDOU, HSPG2, IARS2, IFNA14, IGFALS, IKBKE, IL1B, IL27RA, KLK13, LHX2, NPAS2, NR2E3, PHC1, PVR,
RACK1
